# Up-regulated Proteins In Cerebellum Of 10 Mon HD Q175 Mice Vs Q20 PXD005526

Organism: Mus musculus
Source: Enrichr library HDSigDB Mouse 2021
Set type: gene signatures collected for Huntington's disease research
Resource: https://www.hdinhd.org/

Genes (38):
- Tnc (tenascin C)
- Syne3 (spectrin repeat containing, nuclear envelope family member 3)
- Psme1 (proteasome (prosome, macropain) activator subunit 1 (PA28 alpha))
- Ggnbp2 (gametogenetin binding protein 2)
- Hmgb3 (high mobility group box 3)
- Usp38 (ubiquitin specific peptidase 38)
- Nifk (nucleolar protein interacting with the FHA domain of MKI67)
- Nebl (nebulette)
- Vat1l (vesicle amine transport protein 1 like)
- Acd (adrenocortical dysplasia)
- Dus3l (dihydrouridine synthase 3 like)
- Asb6 (ankyrin repeat and SOCS box-containing 6)
- Rab14 (RAB14, member RAS oncogene family)
- Dpysl3 (dihydropyrimidinase-like 3)
- Dennd4a (DENN domain containing 4A)
- Zmynd11 (zinc finger, MYND domain containing 11)
- Kctd8 (potassium channel tetramerisation domain containing 8)
- Pkib (protein kinase inhibitor beta, cAMP dependent, testis specific)
- Pspc1 (paraspeckle protein 1)
- Ahcyl2 (S-adenosylhomocysteine hydrolase-like 2)
- Acyp2 (acylphosphatase 2, muscle type)
- Armcx2 (armadillo repeat containing, X-linked 2)
- Fam163b (family with sequence similarity 163, member B)
- Wbp2 (WW domain binding protein 2)
- Sh3kbp1 (SH3-domain kinase binding protein 1)
- Psme2 (proteasome (prosome, macropain) activator subunit 2 (PA28 beta))
- Gprin3 (GPRIN family member 3)
- Mta1 (metastasis associated 1)
- Lgals3 (lectin, galactose binding, soluble 3)
- Cd70 (CD70 antigen)
- Zc3h4 (zinc finger CCCH-type containing 4)
- Vav1 (vav guanine nucleotide exchange factor 1)
- Trip12 (thyroid hormone receptor interactor 12)
- Cmpk2 (cytidine/uridine monophosphate kinase 2)
- Tsr2 (TSR2 20S rRNA accumulation)
- Ccdc82 (coiled-coil domain containing 82)
- Ttf1 (transcription termination factor, RNA polymerase I)
- Actb (actin, beta)
